# LJP005 PC3 24H-AS-601245-1.11

Organism: Homo sapiens
Source: Enrichr library LINCS L1000 Chem Pert
Set type: genes differentially expressed after treatment with a drug or compound
Resource: https://clue.io/

Up-regulated or higher (64):
- A2M (alpha-2-macroglobulin)
- ARL6IP5 (ARF like GTPase 6 interacting protein 5)
- ARNT2 (aryl hydrocarbon receptor nuclear translocator 2)
- BHLHE40 (basic helix-loop-helix family member e40)
- CA1 (carbonic anhydrase 1)
- CALML5 (calmodulin like 5)
- CD36 (CD36 molecule (CD36 blood group))
- CD52 (CD52 molecule)
- CD9 (CD9 molecule)
- COL1A1 (collagen type I alpha 1 chain)
- COL1A2 (collagen type I alpha 2 chain)
- COL3A1 (collagen type III alpha 1 chain)
- CST6 (cystatin E/M)
- CXCL14 (C-X-C motif chemokine ligand 14)
- DDIT4 (DNA damage inducible transcript 4)
- DEPP1 (DEPP autophagy regulator 1)
- DPP4 (dipeptidyl peptidase 4)
- DUSP22 (dual specificity phosphatase 22)
- ENPP2 (ectonucleotide pyrophosphatase/phosphodiesterase 2)
- FBN2 (fibrillin 2)
- FRMD4B (FERM domain containing 4B)
- GJA1 (gap junction protein alpha 1)
- GUCY1A1 (guanylate cyclase 1 soluble subunit alpha 1)
- GUSB (glucuronidase beta)
- H1-2 (H1.2 linker histone, cluster member)
- H2AC6 (H2A clustered histone 6)
- H2BC12 (H2B clustered histone 12)
- H2BC12L (H2B clustered histone 12 like)
- HOPX (HOP homeobox)
- IFITM2 (interferon induced transmembrane protein 2)
- IGF1 (insulin like growth factor 1)
- KLF5 (KLF transcription factor 5)
- KLK10 (kallikrein related peptidase 10)
- KRT16 (keratin 16)
- KRT17 (keratin 17)
- LDHA (lactate dehydrogenase A)
- LRRC17 (leucine rich repeat containing 17)
- MALL (mal, T cell differentiation protein like)
- MMP12 (matrix metallopeptidase 12)
- MMP7 (matrix metallopeptidase 7)
- MTUS1 (microtubule associated scaffold protein 1)
- NTRK2 (neurotrophic receptor tyrosine kinase 2)
- NXT2 (nuclear transport factor 2 like export factor 2)
- PERP (p53 apoptosis effector related to PMP22)
- PLPP3 (phospholipid phosphatase 3)
- PLTP (phospholipid transfer protein)
- PON3 (paraoxonase 3)
- POSTN (periostin)
- PRAME (PRAME nuclear receptor transcriptional regulator)
- PTGS2 (prostaglandin-endoperoxide synthase 2)
- SDC4 (syndecan 4)
- SELENOP (selenoprotein P)
- SLC5A3 (solute carrier family 5 member 3)
- SLC7A11 (solute carrier family 7 member 11)
- SLPI (secretory leukocyte peptidase inhibitor)
- SPARC (secreted protein acidic and cysteine rich)
- SPARCL1 (SPARC like 1)
- SRGN (serglycin)
- SYNE3 (spectrin repeat containing nuclear envelope family member 3)
- TACSTD2 (tumor associated calcium signal transducer 2)
- TCEA2 (transcription elongation factor A2)
- TM4SF1 (transmembrane 4 L six family member 1)
- TMEM158 (transmembrane protein 158)
- TMEM45A (transmembrane protein 45A)

Down-regulated or lower (51):
ABAT, ABCC5, ADIRF, ASCL1, ATP2A3, BAG2, BEX3, CEACAM6, CXCL12, DACT1, DDX3Y, DKK1, DNAJC6, EMP2, EXOSC4, FGF13, GALE, GPX2, GSE1, HDAC6, IGF2BP2, IL1B, KRT13, KYNU, MARCKS,
MXRA7, NIPSNAP1, NOL3, NR2F2, PAN2, PER1, PIGP, POLD4, PSCA, PSRC1, RASA4, RBKS, RBP1, S100P, SCG5, SLC37A4, SNAI2, STRA13, SYT1, TBC1D9, TCEAL4, TCEAL9, TCN1, TCTA, TOX3,
USP6NL
